# A549 SODIUM PHENYLBUTYRATE 10UM 24H

Organism: Homo sapiens
Source: Enrichr library Sciplex Drug Perturbation Signatures 2025
Set type: genes differentially expressed after treatment with a drug or compound
Resource: https://jaspar.elixir.no/

Up-regulated or higher (499):
FAT1, EDF1, BAZ2B, SPATS2L, ZNFX1, NDUFA1, SLC35D4, BTBD7, APLP1, LRIG1, APLP2, KIF18B, PLEKHA6, HNRNPU, ARHGAP11B, TPT1, CALM2, PRIM2, GGH, GSTP1, RRBP1, TMEM135, PHPT1, BRCA1, CUL3,
ALPK1, UBL4A, ZNHIT1, BRI3BP, RABL6, CUEDC1, B4GALT1, H2AZ2, LASP1, DNAJC5, ADAR, PRPF40A, KRT19, ABI1, HPGD, RAD51B, NFIB, RFX7, RPS5, EPB41, RBBP5, MTDH, TLN1, ASPM, EIF4G1,
CLU, VDAC2, H1-10, ITGB1, ATRX, SFXN1, HELLS, RPS21, RBM47, LOC112694756, ATXN10, MYADM, PRIM1, UBXN4, MVB12B, SKIC3, PLOD1, ZBTB4, EIF5AL1, ZC3H13, ACTG1, ECT2, POLR2A, MANF, LIN9,
COX5B, TBC1D14, OTUB1, SFT2D2, JARID2, STAT2, KRT18, BLM, CANX, HSP90B1, SLC16A5, PPIB, SCD, PCBP2, PDLIM5, FTH1, CALR, GPBP1, HLCS, NSD3, PITPNC1, MED14, PRKDC, SLC7A11, IQGAP1,
USP21, G3BP1, SLC35E3, SRSF3, BASP1, SF3B3, MED27, PRR11, RBM12B, EFNA5, CTSD, ZSWIM6, ZNF124, NUP155, PTP4A1, PRAG1, TANGO6, SDC1, PARK7, ANXA2, FERMT2, ALCAM, KPNB1, PSIP1, LAMA5,
TOP2A, SPC25, PLP2, RPS27A, TMBIM6, AHNAK, MELK, STT3B, RERE, HNRNPM, NONO, IGSF3, CSNK1D, UGGT2, CCDC14, KRT7, RANBP2, RPS2, GAPDH, FCF1, KCTD1, LAPTM4B, RPL39, AGFG1, RBFOX2,
KIF2A, TM9SF3, TAX1BP1, PUM3, YWHAB, ATF4, RPL28, TMSB10, SUMF2, MAML2, WWP1, DHX15, RPL38, SMC4, SEC24B, MKI67, RPS17, UBE2K, RPS29, GABRB3, ZNF302, LCLAT1, RPLP1, PPP1R14B, GTSE1,
TERF2, KDELR1, ZNF106, H3-3B, AURKA, SLC25A12, SLC1A5, RRM2B, POTEF, PKM, COX7A2, ZMYND8, TNFRSF1A, CMTM4, MRFAP1, RAN, PANK3, AKR1C1, TPI1, GRIN2B, MAP4K5, HUWE1, DHX8, CKAP5, CCNA2,
POLR1A, IQGAP2, SNRPB, FADS2, CHD1, KIAA1958, SWAP70, CYTH1, HNRNPA2B1, IARS1, ANKMY1, RPL29, RPL37, DYNC1H1, ANAPC5, MAGT1, NUCB2, HSP90AA1, MBNL1, CCSER2, GPRC5A, PLCH1, EIF3E, SSR1, ASPH,
RPLP0, SLC12A2, UGDH, USP9X, RPS16, KTN1, NUFIP2, UCHL5, UBTF, FLNB, PPP6R2, CAPNS1, ATAD2, IRS2, PRRC2C, HNRNPL, ZC3HAV1, FBXL5, B4GALT5, CHCHD2, USP47, TRMT112, MBD4, TAF10, XRCC6,
DIAPH2, ITPRID2, CDC50A, SMG1, UTY, HSPA5, CD151, GNPDA1, MARCKS, ARHGAP1, KIF23, CLSPN, CNIH1, CCT7, RHOC, AKR1C3, PSMD14, SYNRG, ASAP1, ACADVL, SSH2, YTHDF3, VKORC1L1, AFTPH, RPS8,
CHD1L, PEBP1, SH3D19, SLC30A5, SDF4, ENO1, CHD4, INTS1, ETFB, UGGT1, ANKLE2, DHDDS, POLR2I, PDIA3, TBCK, PSMD3, PRKCI, PLEC, EXOC4, CBX5, TOP1, TMEM33, KIDINS220, CACNB4, MLLT3,
SLC10A7, CPNE1, MCM4, SMYD3, MEIS2, BCAP31, SUMO2, ITPK1, TCF7L2, MED13, RPAP2, MAPK1IP1L, HADHA, AGAP3, OAZ1, HSPD1, S100A10, VPS72, RAB10, CEACAM6, TXN2, FTL, EEF2, ASXL2, PTGES3,
HACD3, ANKFY1, POLK, BRCA2, KRT81, SNRPA, WDR43, RPL15, SLC6A6, MLEC, ATP5MC2, ARL6IP1, RRM1, FANCC, RPL27A, ACTN4, EYA4, CORO1B, CLDN2, RBSN, CCDC138, RPS6, OS9, SHB, NUDT5,
MGST3, KRT8, RPH3AL, RPS3, PTMA, PRMT1, SPTBN1, RNFT2, TFAP2A, PSMD8, PPP1CC, SIK2, KHSRP, ALDH3A1, BSG, RPL31, RPS18, NAP1L1, NUP188, LDHA, RECQL, KDSR, GPX2, ARHGAP18, CENPE,
POLE2, TPCN1, CDC42SE2, TLK1, RPL4, VCP, PM20D1, DMWD, TOB2, PSMC4, PSMA7, SF1, STRBP, RTF1, ATP2B1, XPO5, STAG2, NUCKS1, MAPK1, RPL18, RNF216, YY1, REEP5, CST3, CALM1,
MACF1, TPM3, PLPP1, DHX9, ANLN, RPL19, CENPF, IGSF11, BUB1, ZNF714, PTPRJ, TTLL10, HSP90AB1, PTGES2, CNOT1, DBI, CCND1, RPLP2, AAGAB, CLSTN1, IGFBP3, SVIL, SUZ12, NEDD4L, S100A4,
CLPTM1, VASP, KHDRBS1, DENND1A, NCAPD2, COPA, EMC10, NUP58, MASTL, RRP36, MGST1, RAD23A, RBM26, EBF1, DNMT1, DHCR7, KLF12, WDR44, LIMD1, PAFAH1B1, ATAD5, HIVEP1, RPL8, FLNA, HNRNPUL1,
PRNP, AFF4, SCARB1, RPS11, DSG2, QARS1, TOP3A, MARK3, LARP4, ANXA1, FOXK1, PFN1, IFT88, TNFRSF10A, CYFIP1, SCLT1, SLC7A5, HMGA1, BNIP2, PCYOX1, NOLC1, PRDX5, ATP13A3, SMG7, ATP5F1E,
PDIA4, MARK2, ALDH1A1, LRP5, MYO5C, B3GALNT2, ZC3H15, APMAP, COL5A2, LRP8, ZNRF3, PCNA, DIPK1A, DNAJB14, NCAPG2, RSL1D1, AP2S1, PRSS3, SMARCC1, TCF3, TMPO, TAF1, CNTLN, RPL37A

Down-regulated or lower (499):
ABCC1, ABCC3, ABCC4, ABL2, ABR, ABTB2, ABTB3, ACBD6, ACOT7, ACTR3, ADAM10, ADAMTS10, ADCY9, AGAP1, AHCYL2, AKAP13, AKT3, ALG13, AMIGO2, ANK3, ANKRD10, ANKRD17, ANKRD44, ANXA4, ANXA7,
AOPEP, APP, APPBP2, ARB2A, ARFGEF1, ARHGAP12, ARHGAP21, ARHGAP26, ARHGAP32, ARHGAP42, ARHGAP5, ARHGEF12, ARHGEF28, ARHGEF3, ARID2, ARIH1, ARL8B, ASH1L, ASXL1, ATE1, ATOSA, ATXN1, ATXN3, AUTS2, AXL,
BABAM2, BAZ1B, BCAS3, BCCIP, BDNF, BICC1, BICD1, BIRC6, BMP1, BMPR1B, BRAF, BRWD1, BTBD1, C5, CA12, CACNA1D, CALD1, CAMKMT, CAMSAP1, CAPZA1, CBL, CCNY, CD2AP, CD44, CD99L2,
CDC42BPA, CDC42BPB, CDK19, CDKAL1, CDYL, CELF1, CEMIP2, CENPK, CEP112, CEP170, CEP290, CERS6, CFLAR, CHCHD3, CHGB, CHPT1, CHST11, CLIP1, CLIP2, CNNM2, CNPY2, CNTN1, CNTNAP3B, COBL, COG5,
COL4A3, COL4A5, COP1, CORO1C, CP, CPEB4, CPNE8, CRK, CRTC3, CSGALNACT1, CSTPP1, CUX1, CYB5B, CYP24A1, DAPK1, DCTN4, DDAH1, DENND5A, DHX32, DNAH14, DOCK5, DPP9, DST, DTNB, DUSP16,
DUSP4, DYRK1A, EFTUD2, EHBP1, EIF2AK2, EIF4G3, ELMO1, EML4, ENOSF1, ENSA, EPB41L1, EPS8, ERC1, ERRFI1, ETNK1, EXT1, EZR, FAF1, FAM107B, FAM120B, FAM222B, FBXL17, FBXO11, FCGBP, FGA,
FGD6, FHIT, FMNL2, FNDC3B, FOSL1, FOXP1, FRMD3, FZR1, G3BP2, GALM, GCC2, GCNT2, GEN1, GFPT1, GIT2, GLIS3, GLTP, GMDS, GOLGA4, GOLM2, GOSR1, GPATCH8, GPC6, GPCPD1, GPR39,
GRIPAP1, GSR, HDAC8, HDGFL3, HIF1A, HIP1, HKDC1, HMOX1, HNRNPC, HOMER2, HP1BP3, IDE, IGF2BP1, IGF2BP3, IL13RA1, IMMP2L, INPP4B, IPO7, IQCB1, ITFG2, ITGB5, ITPR2, KANSL1, KCNT2, KDM5A,
KIAA0319, KIF1B, KIFC3, KMT2C, KNTC1, KYNU, LARGE1, LDLR, LGALS12, LHFPL2, LITAF, LMNA, LPGAT1, LPP, LRCH3, LRMDA, LRRFIP2, LTBR, MAD1L1, MAP2K5, MAP3K2, MAP4K3, MAP4K4, MAPKAP1, MBD5,
MBTD1, MCU, MDM2, MED13L, MEGF8, METTL15, MFSD6, MICU1, MITF, MKLN1, MLPH, MON2, MPG, MRTFB, MSH3, MSI2, MTFMT, MTREX, MTUS1, MYO18A, MYO1D, MYO1E, MYOF, N4BP2L2, NAA50,
NAV3, NBAS, NCEH1, NCKAP1, NCOA1, NCOA2, NCOA6, NCOR2, NDEL1, NEDD4, NEO1, NF1, NFAT5, NFIA, NHSL1, NIBAN2, NINL, NKTR, NOSTRIN, NPAS2, NPEPPS, NR1D2, NR6A1, NRCAM, NRG1,
NSD1, NSMCE2, NSRP1, NUDCD3, NUMB, NUP160, NUP98, OGA, OLA1, OPHN1, OSGIN2, P4HA1, PAPPA, PARD3, PARN, PCCA, PCDH9, PCDHB16, PDE10A, PDE4D, PDE8A, PDS5A, PDXDC1, PEAK1, PEX14,
PHLPP2, PI4KA, PICALM, PIK3C2A, PILRB, PIP4K2A, PKP4, PLA2G4A, PLCB1, PLCB4, PLD3, PLD5, PMM2, PPP1R21, PPP4R3B, PREPL, PRKAA1, PRKCA, PRKCSH, PRKD2, PSD3, PSMD5, PSMF1, PTBP2, PTGR1,
PTGS2, PTK2, PTPN3, PTPN4, PTPRS, PUM1, PUM2, PYGB, RAB1A, RAB31, RAB3GAP2, RABGAP1L, RALGAPA1, RALY, RAPGEF1, RB1CC1, RBFOX3, RBM39, RBM6, RC3H2, REL, RFX3, RHPN2, RICTOR, RIN2,
RLF, RNASE3, RNF115, RNF13, RNF19A, RNF43, RORA, RPL7L1, RPS6KA3, RPS7, RPS9, RRP12, RSBN1L, RSF1, RUVBL2, S100PBP, SCAF8, SCFD1, SCN9A, SERGEF, SERINC5, SERPINE1, SETD5, SFPQ, SFXN5,
SH3KBP1, SHANK2, SHLD1, SHLD2, SHTN1, SLC22A3, SLC23A1, SLC25A13, SLC35F3, SLC38A1, SLC38A2, SLC39A11, SLC45A4, SLC4A7, SLTM, SMAD2, SMAD3, SMC5, SMG6, SMIM14, SMIM44, SND1, SOS1, SPAG9, SPATS2,
SPIDR, SPPL3, SREK1, SRRM2, ST13, ST3GAL3, ST6GAL2, STIM2, STK24, STK38, STXBP5, SUFU, SUPT6H, SUSD1, SYAP1, SYNE1, SYNJ2, TACC1, TACC2, TAOK1, TAOK3, TBC1D22A, TBC1D8, TBK1, TBL1X,
TCF12, TCF20, TENT2, TFDP2, TFPI, THSD4, THSD7A, TJP1, TLK2, TMC5, TMEM117, TMEM156, TMOD3, TNFRSF10B, TNKS, TNPO1, TNS3, TNS4, TPD52L1, TPM4, TRA2A, TRIM33, TRIM37, TRIO, TRPC4AP,
TRPM7, TSPAN14, TTC27, TTC28, TUBGCP5, TUT4, TXNRD1, UBAP1, UBE2E1, UBE2H, UBR5, UEVLD, UNC13A, UNK, USP24, USP25, USP32, USP34, USP36, USP53, USP8, USPL1, UTP6, VAV3, VMP1,
VPS13B, VPS53, WDPCP, WDR20, WDR26, WDR73, WIPF1, WIPF2, XIAP, XPO7, YBX3, YTHDC2, YWHAE, YWHAZ, YY1AP1, ZBTB20, ZFAND3, ZKSCAN1, ZNF146, ZNF33A, ZNF438, ZNF609, ZNF644, ZZEF1
